# BRD-K41895714_AS-605240_HS578T_24_h_1.11_um

Organism: Homo sapiens
Source: Harmonizome dataset LINCS L1000 CMAP Signatures of Differentially Expressed Genes for Small Molecules
Set type: small molecule perturbation
Association: gene-small molecule associations by differential expression of gene following small molecule perturbation
Measurement: gene expression by L1000 assay

Increased expression (84):
1060P11.3, ACAN, ACKR3, ACTC1, ALCAM, ARID5B, ARMCX3, ASS1, ATP1B1, CASP2, CDKN1C, CEBPD, CHAC1, CHST15, CLEC3B, CNN1, CRABP2, CRYAB, CTSZ, CYP51A1, DUSP1, EIF2S3, ENAH, FAM117A, FHL1,
FOLR1, GDPD5, GLS, GPC4, GPER1, GRB7, GREM1, GSE1, GSN, GSTM3, GUCY1A1, H2AC6, HACD1, HBB, HBD, HSPB7, IFI6, IFITM1, IFITM2, IGHD, IGHM, IGKC, IGL, ISG15, JCHAIN,
LAPTM4B, LDOC1, LMOD1, MMP3, MN1, MTSS1, MXI1, MYO1B, NDRG1, NREP, NXN, OGT, OXTR, P4HA1, PGGHG, PPP1R3C, PTP4A3, RHOQ, RIT1, SC5D, SELENOW, SFTPA2, SFTPB, SH3BGRL, SLC25A4,
SOCS2, ST6GAL1, STK38L, TCIM, TNS1, TPD52L1, TSC22D3, YPEL5, ZMYM2

Decreased expression (111):
- AKR1B10 (aldo-keto reductase family 1 member B10)
- ALDH1A1 (aldehyde dehydrogenase 1 family member A1)
- ANXA10 (annexin A10)
- ASF1B (anti-silencing function 1B histone chaperone)
- AURKB (aurora kinase B)
- BRCA1 (BRCA1 DNA repair associated)
- C7 (complement C7)
- CAMK2N1 (calcium/calmodulin dependent protein kinase II inhibitor 1)
- CCL19 (C-C motif chemokine ligand 19)
- CCNA2 (cyclin A2)
- CCND1 (cyclin D1)
- CCNF (cyclin F)
- CDC25A (cell division cycle 25A)
- CDK1 (cyclin dependent kinase 1)
- CENPA (centromere protein A)
- CENPF (centromere protein F)
- CENPU (centromere protein U)
- CEP55 (centrosomal protein 55)
- COL13A1 (collagen type XIII alpha 1 chain)
- CSE1L (chromosome segregation 1 like)
- CYP3A5 (cytochrome P450 family 3 subfamily A member 5)
- DBF4 (DBF4-CDC7 kinase regulatory subunit)
- DDX39A (DExD-box helicase 39A)
- DHFR (dihydrofolate reductase)
- DHRS2 (dehydrogenase/reductase 2)
- DKK1 (dickkopf Wnt signaling pathway inhibitor 1)
- DTL (denticleless E3 ubiquitin protein ligase adapter)
- DUSP6 (dual specificity phosphatase 6)
- EPHA3 (EPH receptor A3)
- ERAP2 (endoplasmic reticulum aminopeptidase 2)
- ETV1 (ETS variant transcription factor 1)
- EZH2 (enhancer of zeste 2 polycomb repressive complex 2 subunit)
- FANCI (FA complementation group I)
- FEN1 (flap structure-specific endonuclease 1)
- FOSL1 (FOS like 1, AP-1 transcription factor subunit)
- FOXM1 (forkhead box M1)
- GALNT12 (polypeptide N-acetylgalactosaminyltransferase 12)
- GATM (glycine amidinotransferase)
- GINS1 (GINS complex subunit 1)
- GLDC (glycine decarboxylase)
- GTSE1 (G2 and S-phase expressed 1)
- H2AX (H2A.X variant histone)
- HMGA1 (high mobility group AT-hook 1)
- HMGB2 (high mobility group box 2)
- HOXB2 (homeobox B2)
- HOXB6 (homeobox B6)
- HOXB7 (homeobox B7)
- IGF2BP3 (insulin like growth factor 2 mRNA binding protein 3)
- KCTD12 (potassium channel tetramerization domain containing 12)
- KIFBP (kinesin family binding protein)
- LAMB1 (laminin subunit beta 1)
- LIG1 (DNA ligase 1)
- LMNB2 (lamin B2)
- MAFF (MAF bZIP transcription factor F)
- MCM3 (minichromosome maintenance complex component 3)
- MCM5 (minichromosome maintenance complex component 5)
- MCM7 (minichromosome maintenance complex component 7)
- MELK (maternal embryonic leucine zipper kinase)
- MKI67 (marker of proliferation Ki-67)
- MLPH (melanophilin)
- MUC16 (mucin 16, cell surface associated)
- MUC5AC (mucin 5AC, oligomeric mucus/gel-forming)
- MUC5B (mucin 5B, oligomeric mucus/gel-forming)
- NCAPG2 (non-SMC condensin II complex subunit G2)
- NDC80 (NDC80 kinetochore complex component)
- NEK2 (NIMA related kinase 2)
- NELL2 (neural EGFL like 2)
- NEMP1 (nuclear envelope integral membrane protein 1)
- NET1 (neuroepithelial cell transforming 1)
- NT5E (5'-nucleotidase ecto)
- PCNA (proliferating cell nuclear antigen)
- PEG3 (paternally expressed 3)
- PHLDA1 (pleckstrin homology like domain family A member 1)
- PLK1 (polo like kinase 1)
- PLP1 (proteolipid protein 1)
- PNP (purine nucleoside phosphorylase)
- POLE2 (DNA polymerase epsilon 2, accessory subunit)
- PRC1 (protein regulator of cytokinesis 1)
- PTCH1 (patched 1)
- PTGDS (prostaglandin D2 synthase)
- PTPRN2 (protein tyrosine phosphatase receptor type N2)
- RARRES1 (retinoic acid receptor responder 1)
- RFC3 (replication factor C subunit 3)
- RNASEH2A (ribonuclease H2 subunit A)
- RRM2 (ribonucleotide reductase regulatory subunit M2)
- S100B (S100 calcium binding protein B)
- S100P (S100 calcium binding protein P)
- SLIT2 (slit guidance ligand 2)
- SNAP25 (synaptosome associated protein 25)
- SPARCL1 (SPARC like 1)
- SPC25 (SPC25 component of NDC80 kinetochore complex)
- SPP1 (secreted phosphoprotein 1)
- SPRY2 (sprouty RTK signaling antagonist 2)
- SRPX (sushi repeat containing protein X-linked)
- STX1A (syntaxin 1A)
- TACC3 (transforming acidic coiled-coil containing protein 3)
- TCN1 (transcobalamin 1)
- TFF1 (trefoil factor 1)
- TFPI2 (tissue factor pathway inhibitor 2)
- TIMELESS (timeless circadian regulator)
- TMEM100 (transmembrane protein 100)
- TNFRSF21 (TNF receptor superfamily member 21)
- TRIP13 (thyroid hormone receptor interactor 13)
- TTK (TTK protein kinase)
- TUBB4B (tubulin beta 4B class IVb)
- TYMS (thymidylate synthetase)
- UBE2C (ubiquitin conjugating enzyme E2 C)
- UBE2S (ubiquitin conjugating enzyme E2 S)
- UPK1B (uroplakin 1B)
- ZFPM2 (zinc finger protein, FOG family member 2)
- ZWINT (ZW10 interacting kinetochore protein)
